# asthma DOID-2841 human GSE18965 sample 753

Organism: Homo sapiens
Source: Enrichr library Disease Perturbations from GEO
Set type: genes differentially expressed in disease samples or models against controls
Resource: http://www.ncbi.nlm.nih.gov/geo/

Up-regulated or higher (211):
ANKRD36, SUSD5, LOC100508591, KIF3A, RFPL1, MAP9, HBB, RINT1, OR7A10, OPHN1, SCD5, RPGR, SEC22B, TFF3, TWIST1, FBXO5, ENY2, UBXN4, WSB2, OXTR, IFI27, TCL1A, ZNF721, ZNF528, LOC202181,
BDH1, SELENOW, RPS11, DNAAF11, CENPS, FKSG49, KMT5B, DNAH7, DCK, MYRIP, CST6, YEATS4, ZNF562, HSF2, CCDC198, CIB1, MYCBP2, TCIM, TCTN2, LOC57399, CFAP298, METTL2B, RPL37A, EFHC1, ZNF426,
RPL23AP7, C17orf75, TOP1, ZNF80, ZNG1F, LOC100509558, MPC2, PDZRN3, CCNA1, NOTCH2NLA, MYLK3, NAT1, CD48, CHIC2, DMP1, TOPORS, MSH3, MDM4, TRIP13, CPA3, CDK8, ATF7IP2, POU2AF1, ZNF551, CALM1,
H4C3, POLH, RND3, IER3IP1, SNRPE, GNGT1, KCNJ2, CXADR, NET1, DRC8, GRHL2, C6orf62, BCAS2, RIN2, AMY2B, IFNA1, PAK1IP1, USP6NL, EEA1, MEFV, C1GALT1, ANKRD36B, DCUN1D1, CD79B, TENT5A,
SPTLC3, ZNF160, BST2, ARF6, ZC3H4, FBXW12, EZR, HBD, H2BC12L, LYZ, CAB39, CRY1, PPP4R3B, ZC2HC1A, KCTD3, TXN, ADD3, LOC100507328, MAK, LOC100510525, TBPL1, KLHL23, H2BC5, LRRC2, H2AC6,
RPL27A, CDC42SE1, MT1E, HSP90AA1, H1-2, MUC16, LOC441259, CRLF3, HBG2, MIS18BP1, HAUS6, DENND5B, RPL21P28, HNRNPH1, RP2, EIF5A, GIPC2, ANKRD36BP2, MCF2L2, KCNJ16, RNLS, CCN2, SNAPC1, TAF13, JCHAIN,
F3, CILK1, LXN, DYNC2I1, NME7, CEP104, H2AC19, CEP290, BCL10, ISG15, SMURF2, LOC100507630, GOLGA8G, HBA1, FOXO3, IFNA16, DNAJC3, UNC13A, ZCCHC10, WASL, SCAF11, PDE6C, SMG1, GOLPH3L, NUPR1,
SLC5A12, PPP4R2, HSPH1, SPRR3, RWDD3, INHBC, IREB2, CSPP1, GPALPP1, NUCKS1, CYP4B1, PCMTD2, NME5, LINC00328, RPL38, FIP1L1, GTF2F2, HSP90B1, SBSPON, NIPSNAP2, MBTD1, MUC5AC, PFDN4, ZNF816, PSPH,
AFAP1, CERT1, SUZ12P1, GOLGA8H, RSRC2, ZNF442, LYRM2, YWHAE, CARMIL1, MBIP, HOXC13

Down-regulated or lower (389):
AATF ABCA7 ABCF1 ABHD14A ABL1 ACAD8 ACKR3 ACO1 ACP2 ACSL1 ACTN1 ADAT1 ADGRE1 AGPAT1 AGT AKT1 ALAS1 ALDH3A1 ALG8 ALPL ALS2CL AMIGO2 AMT AOC3 AP2B1
APEH APEX1 APH1A APMAP APOC2 APOD AQP5 AQP9 ARAF ATP12A ATP6AP1 B3GNT3 BABAM1 BCKDK BCL2A1 BHLHE40 BPIFA1 BSG C3AR1 CA2 CAPG CAPNS1 CCL20 CCND3 CCR1
CCRL2 CD14 CD302 CD81 CD93 CDC37 CDH3 CDK4 CERS2 CHFR CHL1 CHMP3 CHST4 CKMT1A COLGALT1 COPZ1 CORO1C CPVL CRTC3 CS CSF2RB CSRP1 CSTA CTNND1 CTSA
CTSD CX3CL1 CXCL10 CXCL3 CXCL6 CYB561D2 CYP2A13 CYP2B6 CYP2F1 CYTH2 DAB2 DCXR DDX21 DDX41 DEFB4A DENND5A DHRS1 DLST DOCK1 DOLK DOLPP1 DPEP2 DPY19L4 DPYSL2 DRAM1
DTX4 DUSP5 EEF2 EEIG1 EFHD2 ERLIN2 ESYT1 ETHE1 EVL FABP5 FAM168B FAM171A1 FAM86B1 FAR2 FBP1 FCGR1BP FCGR1CP FCGR2A FCGR3A FCGR3B FCGRT FFAR2 FGFR3 FNBP4 FOS
FOSB FTO FXYD1 G0S2 GABRP GANAB GCH1 GCNT3 GJB1 GLB1 GLB1L GLB1L2 GNA15 GOLGA7 GORASP2 GPD1L GPI GPR137B GPRC5A GPX3 GRN GRWD1 GSTA4 GSTT1 H1-10
HCAR3 HCK HGSNAT HK3 HLA-DMB HLA-DPA1 HP HPR HSD17B8 HYOU1 ICAM1 IDH1 IFIT3 IFITM2 IFNGR2 IFRD2 IL1B IL1RN INAVA IQSEC1 IRF2BP1 ITPA JOSD1 KATNIP KBTBD2
KCTD5 KLK10 KLK11 KMO KRT15 KRT4 KRT5 KRT7 KYNU LAIR1 LAPTM4B LARP6 LCN2 LDHA LDOC1 LGALS3BP LGALS9 LIMA1 LOC100133583 LPL LPXN LSR LTBP3 LTF LY6E
LY96 LYN LYSET M6PR MALL MAP2K3 MAPKAP1 MARCO MCOLN1 MDK ME3 MED28 METRN MGAT1 MGAT4B MLF2 MLXIP MMP12 MOCOS MPDU1 MPP1 MPST MRC1 MS4A4A MSL1
MSLN MSMO1 MSN MTHFD2 MUC1 MUC13 MUC5B MYDGF NAGA NAGK NAMPT NAXD NBPF14 NCF2 NCKAP1L NDUFS7 NEU1 NFKB1 NINJ1 NSMAF NTS NUP85 NUP93 NXF1 OASL
OLR1 OPN3 OS9 OSTM1 OXSR1 P2RX4 PABPC4 PEA15 PEF1 PGAP6 PGD PHACTR1 PI3 PIAS3 PINLYP PISD PLAU PLAUR PLBD1 PLD3 PLEK PLIN3 PLPPR3 PNKP POP4
POR PPARG PPDPF PPIF PPP1R11 PRAF2 PRPF8 PRSS23 PRSS8 PSCA PSEN1 PTPRU PZP QSOX1 RAB25 RAF1 RBM23 RETREG3 RGS19 RHOC RMDN3 RNH1 RPS26 RPS6KA1 RSAD1
RTL8C RUSC1 S100A9 SCAMP2 SCAMP4 SCAP SCNN1B SCO2 SDC3 SEC24C SEC61A1 SERPINB7 SERPING1 SF3A3 SF3B4 SLC13A3 SLC15A3 SLC2A10 SLC2A14 SLC30A1 SLC35B1 SLC46A3 SLC61A1 SLC67A1 SLC7A7
SLC9A6 SMAGP SMARCD2 SNX10 SNX6 SPATA20 SPON2 SPP1 STXBP1 SUN2 SUPT16H SUSD4 SYNGR2 TAPBPL TARBP1 TFE3 TGFBI THBD THEMIS2 TIMP1 TKT TLR2 TM7SF2 TM9SF4 TMEM115
TMEM127 TMEM140 TMEM184B TMEM214 TMEM43 TMEM45A TMX2 TNFAIP6 TNFRSF1A TNFSF13 TNIP1 TNS3 TPD52L2 TREM1 TRIM26 TRPV2 TSKU TSPAN14 TST TUBB TUBB6 UBR7 UPK1B UPP1 USP21
USP3 VAMP7 VASP VAT1 VKORC1 VPS35L VPS39 VPS72 VSIG4 VWA1 WIPF2 ZDHHC24 ZNF410 ZWINT

Study: GSE18965
